lynestrenol-1953
Homo sapiens, Harmonizome dataset CMAP Signatures of Differentially Expressed Genes for Small Molecules

Set type: small molecule perturbation
Association: gene-small molecule associations by differential expression of gene following small molecule perturbation
Measurement: gene expression by microarray

Increased expression (100):
- NAAA (N-acylethanolamine acid amidase)
- LITAF (lipopolysaccharide induced TNF factor)
- USE1 (unconventional SNARE in the ER 1)
- ST3GAL1 (ST3 beta-galactoside alpha-2,3-sialyltransferase 1)
- SEL1L (SEL1L adaptor subunit of SYVN1 ubiquitin ligase)
- AVEN (apoptosis and caspase activation inhibitor)
- RHOC (ras homolog family member C)
- PIP4K2B (phosphatidylinositol-5-phosphate 4-kinase type 2 beta)
- PC (pyruvate carboxylase)
- HMOX1 (heme oxygenase 1)
- USP20 (ubiquitin specific peptidase 20)
- CTH (cystathionine gamma-lyase)
- EMP1 (epithelial membrane protein 1)
- ATF3 (activating transcription factor 3)
- SMARCAL1 (SNF2 related chromatin remodeling annealing helicase 1)
- TNFAIP8 (TNF alpha induced protein 8)
- OR10H3 (olfactory receptor family 10 subfamily H member 3)
- AQP3 (aquaporin 3 (Gill blood group))
- CD24 (CD24 molecule)
- DEFA5 (defensin alpha 5)
- TBL1X (transducin beta like 1 X-linked)
- PRKCD (protein kinase C delta)
- GUF1 (GTP binding elongation factor GUF1)
- SOCS1 (suppressor of cytokine signaling 1)
- NOL3 (nucleolar protein 3)
- RPE (ribulose-5-phosphate-3-epimerase)
- GJB3 (gap junction protein beta 3)
- VPS33A (VPS33A core subunit of CORVET and HOPS complexes)
- TRIM29 (tripartite motif containing 29)
- ZNF318 (zinc finger protein 318)
- DFFB (DNA fragmentation factor subunit beta)
- TMPRSS6 (transmembrane serine protease 6)
- HOXB5 (homeobox B5)
- ERCC2 (ERCC excision repair 2, TFIIH core complex helicase subunit)
- MACROH2A2 (macroH2A.2 histone)
- CALM1 (calmodulin 1)
- ARL4C (ARF like GTPase 4C)
- IL6 (interleukin 6)
- ZSCAN26 (zinc finger and SCAN domain containing 26)
- WTAP (WT1 associated protein)
- LRRC49 (leucine rich repeat containing 49)
- TMEM161A (transmembrane protein 161A)
- PRP4K (pre-mRNA processing factor kinase PRP4K)
- HEY1 (hes related family bHLH transcription factor with YRPW motif 1)
- NIPAL3 (NIPA like domain containing 3)
- OSBPL2 (oxysterol binding protein like 2)
- CES2 (carboxylesterase 2)
- HSPA5 (heat shock protein family A (Hsp70) member 5)
- CPT2 (carnitine palmitoyltransferase 2)
- MAOA (monoamine oxidase A)
- CACNB3 (calcium voltage-gated channel auxiliary subunit beta 3)
- VAMP3 (vesicle associated membrane protein 3)
- GLE1 (GLE1 RNA export mediator)
- BDH1 (3-hydroxybutyrate dehydrogenase 1)
- ATXN7L3B (ataxin 7 like 3B)
- DCBLD2 (discoidin, CUB and LCCL domain containing 2)
- MAL (mal, T cell differentiation protein (MAL blood group))
- BMP2K (BMP2 inducible kinase)
- ANKRD40 (ankyrin repeat domain 40)
- CXCL3 (C-X-C motif chemokine ligand 3)
- MED16 (mediator complex subunit 16)
- NEDD4 (NEDD4 E3 ubiquitin protein ligase)
- METTL22 (methyltransferase 22, Kin17 lysine)
- MECP2 (methyl-CpG binding protein 2)
- FNBP1 (formin binding protein 1)
- NOTCH2 (notch receptor 2)
- OGT (O-linked N-acetylglucosamine (GlcNAc) transferase)
- IKZF1 (IKAROS family zinc finger 1)
- PPIL2 (peptidylprolyl isomerase like 2)
- GALNT12 (polypeptide N-acetylgalactosaminyltransferase 12)
- DENND3 (DENN domain containing 3)
- BCL2A1 (BCL2 related protein A1)
- MAPKAPK2 (MAPK activated protein kinase 2)
- ABCA1 (ATP binding cassette subfamily A member 1)
- AVPR1B (arginine vasopressin receptor 1B)
- FGF1 (fibroblast growth factor 1)
- AKAP12 (A-kinase anchoring protein 12)
- STC1 (stanniocalcin 1)
- GEMIN4 (gem nuclear organelle associated protein 4)
- CDC27 (cell division cycle 27)
- TFCP2 (transcription factor CP2)
- SERPINH1 (serpin family H member 1)
- PRRC2B (proline rich coiled-coil 2B)
- PLEKHG3 (pleckstrin homology and RhoGEF domain containing G3)
- KPNA4 (karyopherin subunit alpha 4)
- MAPK7 (mitogen-activated protein kinase 7)
- MSH3 (mutS homolog 3)
- SLC38A12 (solute carrier family 38 member 12)
- THADA (THADA armadillo repeat containing)
- HERC6 (HECT and RLD domain containing E3 ubiquitin protein ligase family member 6)
- GIT2 (GIT ArfGAP 2)
- SREBF1 (sterol regulatory element binding transcription factor 1)
- MICALL1 (MICAL like 1)
- CHST3 (carbohydrate sulfotransferase 3)
- SURF2 (surfeit 2)
- ACAN (aggrecan)
- KLF12 (KLF transcription factor 12)
- CDC45 (cell division cycle 45)
- CSGALNACT1 (chondroitin sulfate N-acetylgalactosaminyltransferase 1)
- TUB (TUB bipartite transcription factor)

Decreased expression (99):
ACAP2 ACVR2B ACYP2 AIRIM AMOTL2 ANXA2P3 BIRC3 C3orf52 C8ORF60 CASZ1 CCNP CD53 CDKN1A CDKN2AIP CEP170B CEP70 CEP97 CFD CISH CROT CTSF DAPP1 DCTN4 DDX54 DENND1B
DPH2 DPYD DRD5 EFNA4 EMC2 ERCC5 ERO1A FAM169A FAM50B FAM53B FBXL14 FBXO46 FURIN GCA GIT1 GNAI1 GRAMD4 H2AC14 HLX IFI6 KATNBL1 KIF20B LHFPL6 LONRF3 MAGEA3
MAP3K6 METTL1 METTL8 MFSD12 MGA MINDY3 MPP3 NBEA NCBP3 NRAS NUDT11 PAK3 PALS2 PAM16 PCF11 PNRC1 POLD3 POTEKP PRKAB2 PTBP2 PTPRE PTPRM QTRT2 RHBDF2 RNF122
RNF220 RPL23AP32 SACS SELP SH3GL1 SLC25A13 SLC5A5 SNAPC1 STARD13 STRN4 TAF15 TBC1D10B THAP7 TICAM1 TRAF6 TRIM68 UBE2W UBP1 UFM1 ZBTB11 ZFYVE16 ZNF189 ZNF623 ZNF654
